Set: High-Fat Regardless Obesity Ovarian GSE101906 2
Species: Mus musculus
Database: Enrichr library RNAseq Automatic GEO Signatures Mouse
Study: GSE101906
Set type: genes differentially expressed between conditions of a GEO RNA-seq study

Up-regulated or higher (250):
Wdr5b, Edar, AW011738, Taf15, Card11, Pla2g4b, Mx2, Slfn1, Polm, Pate13, Leng8, P2ry10, Wdr86, Ifi213, H2-D1, Cd6, Dhx58, Zfp683, Gvin4, Hrh2, Ikzf3, Naaladl1, GM28555, Uba7, Lilra5,
Rpl6l, Zfr2, Six5, Slc2a4rg-ps, Srsf5, Ggnbp1, Ikbke, Gm13071, Oasl1, Ankrd24, Siglece, Dbp, Fbxw17, Irf7, Phf11b, Cd8b1, Spice1, Ndufa12-ps, Zim1, Nr1d2, Mast3, Gmip, GM42688, Gm28551, Tap1,
Sfi1, H2-M5, Rnf182, Sash3, H2-Q5, Crybb3, Helz2, Wdfy4, Mks1, Shfl, 4930590J08Rik, Zmynd15, Btnl9, Rasal3, Sigirr, B3gnt9, Sla, Adgre4, Smtnl2, Ighg1, Trim6, Ms4a4b, Arhgap4, Nkg7, Xaf1,
Art4, Klrd1, Hoxb9, Or5m3b, Gbp3, Oas1g, Sh2d2a, Cars2, Zscan30, Jrkl, Morc3, Arhgap45, Stat2, Cdh16, Wnk4, Gm21981, Ccdc92b, Adgrg5, H2-Q6, Mib2, Padi3, Eomes, Gm9522, Adamtsl2, Zbp1,
Ccdc171, Klrk1, Cd209c, Flt3, Sned1, Slfn8, Rmnd1, Dennd1c, Oas1a, Ly6c2, Ifi209, Tia1, Parp10, Gvin1, Ccdc88b, Atp2a1, Rapgef3, Frey1, Pglyrp2, Bhlhe41, Spata9, Zfp346, Nkapl, C2cd4d, Ifi206,
Trim68, Nr1d1, CCL21C, Igkc, Clec4b1, Hdgfl2, AA413626, Pnisr, Slc25a34, Ptpn7, Cd46, Pgpep1l, Cacng8, Gm8493, Cd96, Lck, Cacna2d2, Gabbr1, Klra2, Crocc, Iigp1, Adam33, Gm5976, Ikzf1, Zswim9,
Phf11d, RP23-313J14.7, Snca, Gm12185, Rgs14, Cd1d2, Slc27a1, Gm12106, Herc6, Snrnp70, Ggt5, Lrrc45, Tmem82, Arhgap9, GM42742, Ifi27l2a, Oas1b, Hoxc4, Tifab, Kcnj3, Fmnl1, Ms4a6b, Kmt5c, Oas2, 2010315B03Rik,
Evi2b, Pbx4, Txlng, H2-Q7, Nlrc5, Mthfr, Clec2i, Plxnb1, Smoc2, Gimap3, Pdia2, Cfhr4, Tef, Cep250, Pilra, Ifi203, Zfp395, H2-K1, Cx3cr1, Zfp1007, Trim5, Recql5, Scart1, Cxxc4, Crip3,
Gm3667, Rasgrp2, Cxcr3, Gm11331, Cd2, Flt3l, Cst7, Gm18782, Xndc1, Zfp446, Nr1h3, Tssk4, Gm12258, Il7r, CAAA01180111.1, Dnase1l3, Myt1, 9930012K11Rik, Per3, Sp110, 1700028K03Rik, Iigp1c, Matcap1, Col20a1, Nrg2,
Ctxn3, Syngap1, H2-Oa, Gm11539, Slc6a5, Kcnip3, Map4k2, Slc15a2, Carmil3, Als2cl, Gm12250, Adap2, Rps15a-ps7, Mndal, Trbc1, Wdr90, Cpne2, Cxcl9, Mknk1, Exoc3l2, Prss22, Aasdh, H2-Q4, Tmem198, Gm20605

Down-regulated or lower (250):
Tnni2, Rorb, Skil, Arid5b, Slc36a2, Cltc, Smim10l2a, Lypd5, Rhbg, Ano4, Pcdhgb4, Slc36a3, Rpl9-ps4, Trib1, Nfe2l2, Tmem26, 1700012B09Rik, Fasn, Cnksr2, Kcng4, Vcl, 1110002E22Rik, Timp3, Tmigd1, Ncam2,
Degs1l, Ptges, Gm10113, Mfsd2a, Socs2, Clcn5, Sh3gl2, Vgll4, Erc1, Ihh, Lnpep, Lclat1, Coro1c, Bmal1, Acat1, Sgcd, Olr1, Dleu7, Zc3h12c, Loxl2, 2210409E12Rik, Ibsp, Zfp365, Utrn, Snx31,
Ccnjl, Herpud1, Gm15427, Kcnip1, Nudt21, GM20390, Magi3, Cyp2r1, Bach2, Jph1, Aacs, Zfp568, Pde8a, Homer1, Errfi1, H2ac8, Zfp407, Scd1, Gabrb2, Gm20541, Gm10110, Grem1, Cdc42ep2, Il4ra, Gm15470,
Klhl11, Rag1, Kit, Gm21854, Ppfibp1, Flnc, Chst11, Pcdhga6, Tbc1d1, Slc5a4b, Tacr2, RP23-453P1.2, Il11ra2, Plin1, Cntnap5a, Nxf3, Atad2b, Baat, Bdp1, Dll3, Ston2, Nckap5, Adam23, Kcnq3, Ramp3,
Hbb-bs, Ly75, Sik2, Il13, Csmd2, Gm13378, Rdh9, Astn1, 4933427D14Rik, Hba-a2, Alas1, Taf9, Dmgdh, Gm15710, Hoxc10, Dusp10, Ddx21, Nup98, Fgf23, Slc10a3, Map1b, Gm4374, Vcp-rs, Dusp4, Gab3,
Paqr9, Ankrd55, Pcdhgb8, Gm9761, Dusp8, Klrg2, Stradb, Adh1, Tcp11l1, Atp8b1, Prdm16, Rassf8, 2210017I01Rik, Ank, Abhd5, Panx1, Uba52rt, Abhd2, Tes, Lox, Heatr1, Gm14586, Ptgs2, Drd4, Gm7803,
Actg-ps1, Dync1li1, Igsf3, Ipo13, Tatdn2, Lhfpl3, Nr4a3, Pnma2, Gm13436, Gm6254, Tmem45a, Map2k1, mt-Co2, Adnp, Gm10284, Ext1, Hipk2, Hk2, Zbtb9, Bnc2, Stard4, Adamts4, Foxp3, Stat3, Hmgcr,
Ccdc25, Rnf19b, Gm10335, Rps16-ps2, Spry4, Gfod1, Sema7a, Hba-a1, Sdc4, Sh3gl3, Gm9790, Hoxc9, Myzap, Cyp17a1, Ggh, Gm6061, Has2, Pcdhga9, Gm2448, Adgrl3, Samd4, Minpp1, AC163611.2, Gsta4, Baz1a,
Pif1, Cptp, Slc9a7, Sccpdh, Cacna1a, Hbb-bt, Clpb, Pparg, Uchl5, Adamts1, Frmd6, GM17349, Slc7a8, Gm8506, Pla2g2d, Clec11a, Fmn1, Gm7153, Dcun1d3, Atp13a3, Pcca, Gm4994, Gm12933, Gm8399, Fkbp1b,
Rpl10-ps3, Dync1i1, Oacyl, Zbtb2, Usp53, Tmsb15l, Smim3, Fbxo30, F2r, Prpf18, Slc7a1, Gm8281, Pip5k1a, Usp17lc, Mamld1, AW822252, Tshz3, Utp18, Gstk1, Foxn3, Aldh1a3, D16Ertd472e, Zbtb20, Ccl11, Tollip
